Organism: Homo sapiens
Source: Harmonizome dataset Tahoe Therapeutics Tahoe 100M Perturbation Atlas
Set type: drug perturbation
Association: gene-drug perturbation associations by differential expression of gene following drug perturbation
Measurement: gene expression by RNA-seq

Increased expression (100):
- POTEF (POTE ankyrin domain family member F)
- FTL (ferritin light chain)
- MT2A (metallothionein 2A)
- DST (dystonin)
- NFAT5 (nuclear factor of activated T cells 5)
- HSP90AB1 (heat shock protein 90 alpha family class B member 1)
- KTN1 (kinectin 1)
- PTMA (prothymosin alpha)
- HSP90AA1 (heat shock protein 90 alpha family class A member 1)
- RPS12 (ribosomal protein S12)
- B2M (beta-2-microglobulin)
- HLA-B (major histocompatibility complex, class I, B)
- CAPRIN2 (caprin family member 2)
- ZDHHC14 (zDHHC palmitoyltransferase 14)
- TP63 (tumor protein p63)
- SERPINE1 (serpin family E member 1)
- RPL37A (ribosomal protein L37a)
- SERPINA3 (serpin family A member 3)
- NFKBIA (NFKB inhibitor alpha)
- RAB7A (RAB7A, member RAS oncogene family)
- ENO1 (enolase 1)
- TXNIP (thioredoxin interacting protein)
- SDC4 (syndecan 4)
- ENO2 (enolase 2)
- INTS6 (integrator complex subunit 6)
- BRD2 (bromodomain containing 2)
- HSP90B1 (heat shock protein 90 beta family member 1)
- RPS6 (ribosomal protein S6)
- RPL31 (ribosomal protein L31)
- ZSWIM6 (zinc finger SWIM-type containing 6)
- RPS3 (ribosomal protein S3)
- BIRC3 (baculoviral IAP repeat containing 3)
- RPS8 (ribosomal protein S8)
- RPS19 (ribosomal protein S19)
- PKM (pyruvate kinase M1/2)
- VEGFA (vascular endothelial growth factor A)
- RPL36 (ribosomal protein L36)
- HLA-A (major histocompatibility complex, class I, A)
- APLP2 (amyloid beta precursor like protein 2)
- CFLAR (CASP8 and FADD like apoptosis regulator)
- GBE1 (1,4-alpha-glucan branching enzyme 1)
- VCL (vinculin)
- ZFP36L1 (ZFP36 like 1 zinc finger CCCH-type)
- SP100 (SP100 nuclear body protein)
- RPS17 (ribosomal protein S17)
- FTH1 (ferritin heavy chain 1)
- TIMP2 (TIMP metallopeptidase inhibitor 2)
- LOC102724023 (glutamine amidotransferase class 1 domain containing 3B)
- PRELID2 (PRELI domain containing 2)
- TMSB4X (thymosin beta 4 X-linked)
- PLEKHA4 (pleckstrin homology domain containing A4)
- EIF2AK2 (eukaryotic translation initiation factor 2 alpha kinase 2)
- CCNL1 (cyclin L1)
- IFI6 (interferon alpha inducible protein 6)
- DDX41 (DEAD-box helicase 41)
- LDHA (lactate dehydrogenase A)
- ERO1A (endoplasmic reticulum oxidoreductase 1 alpha)
- MT1E (metallothionein 1E)
- PPP1R15A (protein phosphatase 1 regulatory subunit 15A)
- SQSTM1 (sequestosome 1)
- EEF1G (eukaryotic translation elongation factor 1 gamma)
- HOMER1 (homer scaffold protein 1)
- WWTR1 (WW domain containing transcription regulator 1)
- KMT2E (lysine methyltransferase 2E (inactive))
- PSD3 (pleckstrin and Sec7 domain containing 3)
- BNIP3L (BCL2 interacting protein 3 like)
- RPL37 (ribosomal protein L37)
- DNER (delta/notch like EGF repeat containing)
- RPS27 (ribosomal protein S27)
- JUN (Jun proto-oncogene, AP-1 transcription factor subunit)
- CLIP2 (CAP-Gly domain containing linker protein 2)
- TPI1 (triosephosphate isomerase 1)
- ABTB2 (ankyrin repeat and BTB domain containing 2)
- BCAR3 (BCAR3 adaptor protein, NSP family member)
- CADM2 (cell adhesion molecule 2)
- TPM3 (tropomyosin 3)
- GNPDA1 (glucosamine-6-phosphate deaminase 1)
- EIF4A2 (eukaryotic translation initiation factor 4A2)
- PTP4A2 (protein tyrosine phosphatase 4A2)
- ASPH (aspartate beta-hydroxylase)
- HILPDA (hypoxia inducible lipid droplet associated)
- RPLP2 (ribosomal protein lateral stalk subunit P2)
- RPS13 (ribosomal protein S13)
- HNRNPA1 (heterogeneous nuclear ribonucleoprotein A1)
- OSBPL8 (oxysterol binding protein like 8)
- ARIH1 (ariadne RBR E3 ubiquitin protein ligase 1)
- YBX1 (Y-box binding protein 1)
- RPL35A (ribosomal protein L35a)
- P4HA1 (prolyl 4-hydroxylase subunit alpha 1)
- PLK2 (polo like kinase 2)
- RPL19 (ribosomal protein L19)
- RPLP1 (ribosomal protein lateral stalk subunit P1)
- P4HB (prolyl 4-hydroxylase subunit beta)
- AREG (amphiregulin)
- IFITM1 (interferon induced transmembrane protein 1)
- CALR (calreticulin)
- RPS25 (ribosomal protein S25)
- PCBP2 (poly(rC) binding protein 2)
- HDAC9 (histone deacetylase 9)
- HNRNPA2B1 (heterogeneous nuclear ribonucleoprotein A2/B1)

Decreased expression (100):
- TXNRD1 (thioredoxin reductase 1)
- HSPA5 (heat shock protein family A (Hsp70) member 5)
- TM4SF1 (transmembrane 4 L six family member 1)
- RAI1 (retinoic acid induced 1)
- ERRFI1 (ERBB receptor feedback inhibitor 1)
- AHNAK (AHNAK nucleoprotein)
- USP34 (ubiquitin specific peptidase 34)
- SRGAP1 (SLIT-ROBO Rho GTPase activating protein 1)
- DLG1 (discs large MAGUK scaffold protein 1)
- ZMYND8 (zinc finger MYND-type containing 8)
- ASAP1 (ArfGAP with SH3 domain, ankyrin repeat and PH domain 1)
- SMURF2 (SMAD specific E3 ubiquitin protein ligase 2)
- SLC38A2 (solute carrier family 38 member 2)
- SLC4A7 (solute carrier family 4 member 7)
- ASAP2 (ArfGAP with SH3 domain, ankyrin repeat and PH domain 2)
- CEP170 (centrosomal protein 170)
- PHLDB2 (pleckstrin homology like domain family B member 2)
- SLC20A1 (solute carrier family 20 member 1)
- ZNF217 (zinc finger protein 217)
- IL1RAPL1 (interleukin 1 receptor accessory protein like 1)
- IGF2BP3 (insulin like growth factor 2 mRNA binding protein 3)
- NAMPT (nicotinamide phosphoribosyltransferase)
- RTN4 (reticulon 4)
- GPAT3 (glycerol-3-phosphate acyltransferase 3)
- ADGRG6 (adhesion G protein-coupled receptor G6)
- WARS1 (tryptophanyl-tRNA synthetase 1)
- UAP1 (UDP-N-acetylglucosamine pyrophosphorylase 1)
- MKI67 (marker of proliferation Ki-67)
- SERPINB9 (serpin family B member 9)
- TRIP12 (thyroid hormone receptor interactor 12)
- CENPF (centromere protein F)
- RIGI (RNA sensor RIG-I)
- EHBP1 (EH domain binding protein 1)
- BRAF (B-Raf proto-oncogene, serine/threonine kinase)
- DYNC1H1 (dynein cytoplasmic 1 heavy chain 1)
- TMEM41B (transmembrane protein 41B)
- KPNA4 (karyopherin subunit alpha 4)
- WDR26 (WD repeat domain 26)
- ACTG1 (actin gamma 1)
- SERPINB1 (serpin family B member 1)
- KLF6 (KLF transcription factor 6)
- FERMT1 (FERM domain containing kindlin 1)
- GPRC5A (G protein-coupled receptor class C group 5 member A)
- EMP1 (epithelial membrane protein 1)
- TAS2R14 (taste 2 receptor member 14)
- OSMR (oncostatin M receptor)
- YEATS2 (YEATS domain containing 2)
- ITGB1 (integrin subunit beta 1)
- ZEB1 (zinc finger E-box binding homeobox 1)
- SRGN (serglycin)
- UPP1 (uridine phosphorylase 1)
- CANX (calnexin)
- PYGB (glycogen phosphorylase B)
- PRKDC (protein kinase, DNA-activated, catalytic subunit)
- STAT1 (signal transducer and activator of transcription 1)
- AP3B1 (adaptor related protein complex 3 subunit beta 1)
- TNFRSF10B (TNF receptor superfamily member 10b)
- RAB27B (RAB27B, member RAS oncogene family)
- PRKRIP1 (PRKR interacting protein 1)
- SCD (stearoyl-CoA desaturase)
- KIAA1958 (KIAA1958)
- BRWD3 (bromodomain and WD repeat domain containing 3)
- MIB1 (MIB E3 ubiquitin protein ligase 1)
- AP2B1 (adaptor related protein complex 2 subunit beta 1)
- CAPZA1 (capping actin protein of muscle Z-line subunit alpha 1)
- TNPO1 (transportin 1)
- ALDH1A3 (aldehyde dehydrogenase 1 family member A3)
- APP (amyloid beta precursor protein)
- TEX10 (testis expressed 10)
- ANLN (anillin, actin binding protein)
- KDM3A (lysine demethylase 3A)
- MYSM1 (Myb like, SWIRM and MPN domains 1)
- UBE2E3 (ubiquitin conjugating enzyme E2 E3)
- THSD4 (thrombospondin type 1 domain containing 4)
- XPO7 (exportin 7)
- BIRC6 (baculoviral IAP repeat containing 6)
- PARP4 (poly(ADP-ribose) polymerase family member 4)
- GCNT2 (glucosaminyl (N-acetyl) transferase 2 (I blood group))
- ATP13A3 (ATPase 13A3)
- HDLBP (high density lipoprotein binding protein)
- CAPRIN1 (cell cycle associated protein 1)
- DDX5 (DEAD-box helicase 5)
- RGS4 (regulator of G protein signaling 4)
- CUL1 (cullin 1)
- KIF14 (kinesin family member 14)
- SPRY4 (sprouty RTK signaling antagonist 4)
- LOC112694756 (uncharaterized LOC112694756)
- XPO1 (exportin 1)
- TFPI (tissue factor pathway inhibitor)
- ERCC6L2 (ERCC excision repair 6 like 2)
- DDX50 (DExD-box helicase 50)
- SLC25A36 (solute carrier family 25 member 36)
- SINHCAF (SIN3-HDAC complex associated factor)
- CSE1L (chromosome segregation 1 like)
- DPYSL2 (dihydropyrimidinase like 2)
- BIRC2 (baculoviral IAP repeat containing 2)
- ETNK1 (ethanolamine kinase 1)
- ANTXR2 (ANTXR cell adhesion molecule 2)
- ARHGAP29 (Rho GTPase activating protein 29)
- ANKRD17 (ankyrin repeat domain 17)

Gene list: Temuterkib_MIA PaCa-2
Temuterkib perturbation in MIA PaCa-2 cell line (Tahoe Therapeutics)
